Organism: Homo sapiens
Source: Enrichr library Table Mining of CRISPR Studies
Set type: hits from tables of published CRISPR screens

Genes (10):
STIM1, TRPC3, TRPC1, SLC8A1, ORAI1, CACNA1S, GAPDH, RYR1, RYR3, ATP2B1

Gene set: Present study primers used, PMC5295377 (Table2)
Study: PMC5295377
